Organism: Homo sapiens
Source: CM4AI KOLF21J CRISPRi Gene Perturbation Atlas, Harmonizome

Up-regulated genes (218):
ABCB11, ADCY4, ADGRG6, ADRA1B, AIP, AKR1C8, ALDH3A1, ANKRD23, ANXA2R, AREG, ARFGEF3, ARHGDIA, ARRDC4, ASB5, ASPA, ATIC, ATOH1, ATOH8, AWAT1, BARX2, BDKRB1, BPIFC, C11orf16, C17orf107, C1orf232,
C20orf144, C3orf85, C4BPA, C4orf17, CABCOCO1, CARD6, CBX8, CBY3, CD274, CD300LG, CD6, CDH5, CELF3, CEND1, CLEC18C, CNNM2, COLEC10, COX6C, CRH, CRX, CST1, CTAGE1, CX3CR1, DAW1, DDI1,
DMRTC1B, DNMT3L, DPEP2, DSC1, EPDR1, ETFB, EXOC1L, EXOC8, FABP9, FAM90A26, FAM9C, FBXO28, FGD2, FITM1, FSD1, FUT5, FUT6, GABRA3, GAD2, GALNT5, GARIN4, GATA2, GBP4, GCM1, GJB3,
GPBAR1, GPD1, GPR149, GPR4, GPRC5D, GRIA2, GYS2, HAMP, HBG2, HES7, HLA-DQA1, HSD17B8, HTR2A, IBSP, ID3, IL2RG, IL5RA, IMPG1, ITGB4, JAML, KCNJ9, KLF1, KLK15, KRTAP10-2, KTN1,
LAD1, LOC124906892, LOXL4, LRRC31, LRRIQ3, LTF, LY6G6D, LY9, MAGEL2, MAJIN, MAP3K5, MC5R, MEP1A, MGP, MIS18A, MPC2, MPPED1, MS4A7, MSLN, MSX2, MUC13, MYOM3, NCAPG, NEMP1, NHLRC1,
NHLRC4, NLRP11, NLRP14, NTSR2, NUTM2B, NUTM2F, ODAD1, ODF1, OLIG3, OPALIN, OR14A2, OR1R1, OR52N5, OR5B2, OR5BS1, OR6F1, ORAI1, OSGIN1, OSR1, OXER1, P2RX2, PAX6, PCDHA10, PCDHA4, PCP2,
PECAM1, PIH1D2, PIWIL3, PLIN1, PPM1N, PRELP, PRMT2IP, PRSS57, PSMA8, PTPRC, RASGRP1, RECQL, RETNLB, RGS11, RIMKLB, RP1, S100A3, SAT2, SCGN, SCNN1B, SDR9C7, SEPSECS, SIGLEC1, SIM2, SLC22A16,
SLC35F2, SMYD4, SPATA25, SPEGNB, SPMIP1, STAG3, SULT1A4, SYNPO, TBC1D28, TBC1D3L, TCF23, THSD7B, TIAL1, TKTL1, TMCO2, TMEM158, TMEM72, TMEM95, TMEM98, TMPRSS15, TNFRSF19, TREX2, TRIM77, TRMT10A, TSHB,
TSPAN19, TUBA4A, UBA7, UBXN10, ULBP1, UTS2, VAV1, WDHD1, XRCC6, YBX3, YTHDF2, ZACN, ZMAT3, ZNF208, ZNF280A, ZNF556, ZNF717, ZSCAN4

Silenced gene: TMEM127
